# LJP006 HS578T 3H-PI-103-0.37

Organism: Homo sapiens
Source: Enrichr library LINCS L1000 Chem Pert
Set type: genes differentially expressed after treatment with a drug or compound
Resource: https://clue.io/

Up-regulated or higher (45):
ADD3, AHNAK, BICC1, C7, CA2, CBLB, CCNG2, CFD, CITED2, CST3, DST, EPS8, FLRT2, FOXC1, GATA3, GLG1, GULP1, HBP1, HOXC6, KDM3A, MARF1, MDFIC, MX2, MYO6, NEAT1,
NR3C1, NR4A2, PAN2, ROBO1, SEMA3C, SLC38A1, SLC38A2, SOX4, SPINK2, STAR, SULT1C2, TFPI, TMEM45A, TMT1A, TNFAIP6, TP63, TXNIP, TYRP1, VCAN, VTCN1

Down-regulated or lower (41):
- PODXL (podocalyxin like)
- PCP4 (Purkinje cell protein 4)
- ALDOB (aldolase, fructose-bisphosphate B)
- GRIA2 (glutamate ionotropic receptor AMPA type subunit 2)
- PHLDA2 (pleckstrin homology like domain family A member 2)
- TSPAN13 (tetraspanin 13)
- RTN1 (reticulon 1)
- SLC39A8 (solute carrier family 39 member 8)
- TDO2 (tryptophan 2,3-dioxygenase)
- HSPA2 (heat shock protein family A (Hsp70) member 2)
- GPRC5A (G protein-coupled receptor class C group 5 member A)
- ARPP21 (cAMP regulated phosphoprotein 21)
- AGTR1 (angiotensin II receptor type 1)
- SERPINA1 (serpin family A member 1)
- AMD1 (adenosylmethionine decarboxylase 1)
- SPP1 (secreted phosphoprotein 1)
- SLC27A2 (solute carrier family 27 member 2)
- RUBCNL (rubicon like autophagy enhancer)
- ETS2 (ETS proto-oncogene 2, transcription factor)
- MBP (myelin basic protein)
- HSPH1 (heat shock protein family H (Hsp110) member 1)
- SORD (sorbitol dehydrogenase)
- PSENEN (presenilin enhancer, gamma-secretase subunit)
- NDUFB1 (NADH:ubiquinone oxidoreductase subunit B1)
- ITGAE (integrin subunit alpha E)
- MYO5C (myosin VC)
- GPR88 (G protein-coupled receptor 88)
- CDC25A (cell division cycle 25A)
- FABP1 (fatty acid binding protein 1)
- RRS1 (regulator of ribosome synthesis 1)
- HSPA1A (heat shock protein family A (Hsp70) member 1A)
- GFAP (glial fibrillary acidic protein)
- JMJD6 (jumonji domain containing 6, arginine demethylase and lysine hydroxylase)
- ARPP19 (cAMP regulated phosphoprotein 19)
- TWF1 (twinfilin actin binding protein 1)
- DDIT4 (DNA damage inducible transcript 4)
- ATP5MJ (ATP synthase membrane subunit j)
- MAT2A (methionine adenosyltransferase 2A)
- FAM107A (family with sequence similarity 107 member A)
- ACP5 (acid phosphatase 5, tartrate resistant)
- TMEM158 (transmembrane protein 158)
